# CPC006 COV644 6H-nsc 23766-160.0

Organism: Homo sapiens
Source: Enrichr library LINCS L1000 Chem Pert
Set type: genes differentially expressed after treatment with a drug or compound
Resource: https://clue.io/

Up-regulated or higher (125):
ABCD3 ADAMTS7 AKR1B1 AMDHD2 ANGPTL2 ANKRA2 APBA1 APOE APPBP2 AQP1 ARHGAP19 ARHGAP22 ARHGAP28 ARHGAP33 ARHGAP35 ARHGEF17 ARIH1 ARL6IP1 ASAP2 ASF1A ATP11A ATP1A1 ATP2C1 AURKA BCLAF1
BMP10 BRS3 BTN2A2 C11orf71 C1orf35 CAB39 CACNA1G CALU CAPN10 CARMIL1 CASP10 CCDC59 CCR9 CD44 CEP104 CEP72 CHD8 CLDN15 COPS8 CPN2 CYP3A7 CYP51A1 DKK3 DMWD DTNA
EFCAB11 EIF1AX EN1 EN2 EPAS1 EPOR FAIM FHL2 GNG5 GPR107 GPR22 HAVCR1 HEMK1 HNF4A HNF4G HNRNPAB HOMER2 HUNK IGFBP1 IL27RA INVS IPO13 KCNH4 KIF5C KLHL21
KLHL26 KLK8 LAMA1 LAP3 LLPH MFNG MIIP NABP1 NR3C1 NR3C2 NUDT7 OGFRL1 OSGIN1 OXSR1 PAX8 PIK3R4 PLSCR2 PLXNA1 PODNL1 POLR1HASP PPFIBP2 PPIA PRCP PRKAG2 PRPF18
PWP1 RELB RNF34 SH3BP5 SLC14A2 SLC29A1 SMNDC1 SMYD3 SPDL1 TCP10L3 TFAP2A TGM2 TMEM106C TP53BP1 UBOX5 UBQLN2 UTP14A ZNF839 ZNF84 ZNF93 ZNHIT1 ZNRF4 ZP2 ZPBP ZRSR2

Down-regulated or lower (103):
- AAGAB (alpha and gamma adaptin binding protein)
- ADRB3 (adrenoceptor beta 3)
- AFF1 (ALF transcription elongation factor 1)
- AICDA (activation induced cytidine deaminase)
- AKR1C1 (aldo-keto reductase family 1 member C1)
- ALDH3B1 (aldehyde dehydrogenase 3 family member B1)
- ANKRD12 (ankyrin repeat domain 12)
- AP3S2 (adaptor related protein complex 3 subunit sigma 2)
- APBB2 (amyloid beta precursor protein binding family B member 2)
- APOC4 (apolipoprotein C4)
- ARHGEF12 (Rho guanine nucleotide exchange factor 12)
- ARMH3 (armadillo like helical domain containing 3)
- ARPP19 (cAMP regulated phosphoprotein 19)
- ASB4 (ankyrin repeat and SOCS box containing 4)
- ASGR2 (asialoglycoprotein receptor 2)
- ATF4 (activating transcription factor 4)
- ATP2A3 (ATPase sarcoplasmic/endoplasmic reticulum Ca2+ transporting 3)
- ATP5MG (ATP synthase membrane subunit g)
- ATP5PO (ATP synthase peripheral stalk subunit OSCP)
- ATP9A (ATPase phospholipid transporting 9A)
- ATXN7L1 (ataxin 7 like 1)
- B4GALT1 (beta-1,4-galactosyltransferase 1)
- BBIP1 (BBSome interacting protein 1)
- BCAT1 (branched chain amino acid transaminase 1)
- BCKDK (branched chain keto acid dehydrogenase kinase)
- BCL10 (BCL10 immune signaling adaptor)
- BCL7A (BAF chromatin remodeling complex subunit BCL7A)
- BTF3 (basic transcription factor 3)
- BUB1 (BUB1 mitotic checkpoint serine/threonine kinase)
- C6orf62 (chromosome 6 open reading frame 62)
- C9 (complement C9)
- CACNB2 (calcium voltage-gated channel auxiliary subunit beta 2)
- CASKIN2 (CASK interacting protein 2)
- CCNC (cyclin C)
- CD300A (CD300a molecule)
- CD81 (CD81 molecule)
- CDC14A (cell division cycle 14A)
- CDK19 (cyclin dependent kinase 19)
- CDKL3 (cyclin dependent kinase like 3)
- CENPM (centromere protein M)
- CEP57 (centrosomal protein 57)
- CES2 (carboxylesterase 2)
- CFAP410 (cilia and flagella associated protein 410)
- CLDN18 (claudin 18)
- CLN3 (CLN3 lysosomal/endosomal transmembrane protein, battenin)
- CLOCK (clock circadian regulator)
- CMKLR1 (chemerin chemokine-like receptor 1)
- COPB2 (coat protein complex I subunit beta 2)
- CRB1 (crumbs cell polarity complex component 1)
- CTSD (cathepsin D)
- DDX19A (DEAD-box helicase 19A)
- DENND3 (DENN domain containing 3)
- DNAJC12 (DnaJ heat shock protein family (Hsp40) member C12)
- DNAJC4 (DnaJ heat shock protein family (Hsp40) member C4)
- DNAJC6 (DnaJ heat shock protein family (Hsp40) member C6)
- DOCK6 (dedicator of cytokinesis 6)
- EIF1AX (eukaryotic translation initiation factor 1A X-linked)
- EP300 (EP300 lysine acetyltransferase)
- EPHA3 (EPH receptor A3)
- FAM53B (family with sequence similarity 53 member B)
- FEN1 (flap structure-specific endonuclease 1)
- FOXJ3 (forkhead box J3)
- GABRR2 (gamma-aminobutyric acid type A receptor subunit rho2)
- GJB5 (gap junction protein beta 5)
- GPAA1 (glycosylphosphatidylinositol anchor attachment 1)
- GPATCH8 (G-patch domain containing 8)
- GRWD1 (glutamate rich WD repeat containing 1)
- GUF1 (GTP binding elongation factor GUF1)
- H2BC8 (H2B clustered histone 8)
- HLF (HLF transcription factor, PAR bZIP family member)
- HLTF (helicase like transcription factor)
- HNRNPH2 (heterogeneous nuclear ribonucleoprotein H2)
- HSPH1 (heat shock protein family H (Hsp110) member 1)
- IDH3A (isocitrate dehydrogenase (NAD(+)) 3 catalytic subunit alpha)
- IGHM (immunoglobulin heavy constant mu)
- INF2 (inverted formin 2)
- LPAR2 (lysophosphatidic acid receptor 2)
- LPCAT4 (lysophosphatidylcholine acyltransferase 4)
- MELK (maternal embryonic leucine zipper kinase)
- MVB12B (multivesicular body subunit 12B)
- MYCBP (MYC binding protein)
- NARS1 (asparaginyl-tRNA synthetase 1)
- NCK1 (NCK adaptor protein 1)
- P2RY14 (purinergic receptor P2Y14)
- PGRMC1 (progesterone receptor membrane component 1)
- PLPP1 (phospholipid phosphatase 1)
- POP4 (POP4 ribonuclease P/MRP subunit)
- PTGDR (prostaglandin D2 receptor)
- RAB31 (RAB31, member RAS oncogene family)
- RBCK1 (RANBP2-type and C3HC4-type zinc finger containing 1)
- RBM15B (RNA binding motif protein 15B)
- RFX5 (regulatory factor X5)
- SNHG20 (small nucleolar RNA host gene 20)
- TACC2 (transforming acidic coiled-coil containing protein 2)
- TGFBR2 (transforming growth factor beta receptor 2)
- TGM3 (transglutaminase 3)
- TSPAN3 (tetraspanin 3)
- TSPAN4 (tetraspanin 4)
- TWF2 (twinfilin actin binding protein 2)
- XK (X-linked Kx blood group antigen, Kell and VPS13A binding protein)
- ZNF821 (zinc finger protein 821)
- ZNF83 (zinc finger protein 83)
- ZNF862 (zinc finger protein 862)
